Set: Investigating Interaction Pkhd1 Pkd1 GSE131277 1
Species: Mus musculus
Database: Enrichr library RNAseq Automatic GEO Signatures Mouse
Study: GSE131277
Set type: genes differentially expressed between conditions of a GEO RNA-seq study

Up-regulated or higher (250):
Abca3, Abcc10, Abcc4, Dcc, Ablim1, Acot7, Adap1, Adh6a, Aggf1, Aifm2, AIM1, Akr1b8, Als2, Angptl8, Ank3, Apol7b, Aqp7, Arhgef9, Arpin, Ascc3, Atm, Atp6v0c-ps2, B3glct, B4galnt2, BC035947,
Bcl2, Bco1, Bdkrb2, Bend5, Btbd9, C1qtnf3, C8a, Cant1, Capn15, Capn5, Ccdc122, Ccdc15, Ccl2, Ccp110, Cdh6, Cdk16, Cdk18, Cep112, Cfap65, Cftr, Chd1, Chit1, Coro7, Cphx1, Cpsf1,
Cttn, Cyp4a12b, Cyp4a31, Ddx23, Dis3l2, Dnah8, Dnajc10, Dnm1l, Dock1, Dock7, Dynlt1b, Dynlt2a2, Eif4g1, Elovl6, Epb42, Eps8l1, Eps8l3, Ermard, Evc2, Fam120a, Fam149a, Fanca, Fancm, Fbp2, Fbxo40,
Fbxw15, Fcsk, Frem2, Fyb1, Fyb2, Gabra2, Galnt12, Gcsh, Gimd1, Gk5, Glo1, Glo1-ps, Glp1r, Gm10052, Gm10241, Gm10420, Gm11249, Gm14292, Gm16425, Gm20482, Gm38393, Gm5590, Gm5819, Gm6206, Gm6311,
Gmip, Gmpr, Gnptab, Gpd2, Gpnmb, Gpr22, Gprc5c, Gpt2, Grm4, H6pd, Habp4, Hacd4, Havcr1, Hhip, Hinfp, Hmga1b, Hsd17b11, Hsd3b3, Iars2, Ift140, Igdcc3, Igsf5, Ikbke, Il5ra, Impa1,
Insc, Irf6, Itga2, Jakmip1, Kazn, Kcna3, Kcnab3, Kcne5, Kpna2-ps, Large2, Lif, Lipa, Map3k13, Map7, Masp1, Med18, Mgat5, Mipol1, Msrb1, Myo5b, Myo7a, Myo9b, Naip5, Nlrp1a, Nmrk1,
Noxo1, Npas1, Npas2, Nt5e, Oplah, Ostm1, Pakap, Paxip1, Pcdh7, Pcdhb3, Pgam1-ps2, Pgp, Phactr2, Pirb, Pitrm1, Pla1a, Pla2g2d, Plek2, Plekhh1, Plin3, Plk-ps1, Pmaip1, Ppip5k2, Ppp6r2, Prkn,
Prpf4b, Prss22, Prss41, Pstpip2, Ptpn13, Ptpn3, Ptprf, Rab44, Recql, Rnaset2a, Rnps1-ps, RP23-108H19.3, Rps2-ps10, Rps2-ps6, Rsl1, Scap, Scn1a, Scnn1b, Sema3c, Sema4d, Serpina10, Skic3, Slc10a2, Slc17a1, Slc17a4,
Slc25a43, Slc29a3, Slc35e2, Slc44a3, Slc5a6, Slc7a4, Smlr1, Sox8, Spmip3, Add1, Stab2, Stra6, Stra6l, Stx1a, Styx, Susd1, Tagap, Tarbp1, Tbc1d16, Tbx10, Tcp11, Tert, Tex14, Tmem181b-ps, Tnfrsf11a,
Tnip3, Tpcn2, Tpsab1, Trim6, Trpm4, Ugt1a2, Usp54, Vldlr, Vnn1, Vps13b, Washc5, Wdr17, Wdr7, Wnk2, Xrn2, Zfp1008, Zfp106, Zfp239, Zfp429, Zfp458, Zfp598, Zfp869, Zfp937, Zfp945, Zfp983

Down-regulated or lower (250):
Rnps1, H1f2, AI413582, Tspan7, Vkorc1, Slc2a12, Ccdc85b, Nkx6-1, Gata5, Jpt2, Dynlt1a, Rab6b, Stbd1, Rsph3a, Tmem45a, Gm2011, H3c14, H2-Eb1, Mettl23, Mien1, Zfp457, Prkcg, GM28048, Pkig, Nphs1,
Rasl10b, Gm15590, Fxyd5, Tspan2, Gngt2, Metrnl, Decr2, Plpp1, Nsg2, Txk, Cdkn1c, Trpc6, Ftl1, Ss18l2, Pacrg, Pcdhga8, Dusp15, Gna14, Cox7a2, Pdlim2, Akirin2, Ctla2a, Tsc22d3, Dgcr6, BC003965,
Leprot, mt-Nd3, Apol7e, Atp5mk, Caap1, Zfp947, Flywch2, Coxfa4l2, Zfp944, Ly96, Cdc42ep1, Atosb, Rnaset2b, Esam, Dnajc19, Msx1, Adra2c, Gstm4, Ssu2, Taf9, Sh2b3, Ngf, Klf2, Gng5, Macrod1,
Ociad1, Rnasek, Crlf2, Lamtor5, Oaf, Serpini1, Sox17, Spsb3, Cfap74, Nid2, Bri3, Nhlrc1, mt-Co3, Selenok, Rhob, Ntan1, Igfbp2, Fam110d, Polr2k, 1700010I14Rik, Zfp992, Atp6v1f, Hoxd10, mt-Nd6, Fbxo44,
Rps2, Thap7, Ndrg2, Paqr4, Mogat2, Gm13394, Copz2, Rasl11b, Mocs3, Ripply3, Tshr, Polh, Laptm4a, Smarcd2, Mrps34, Ndufa5, Pfdn5, Tmem86a, Prss12, Ift25, Wtap, Rasip1, Cops9, Zfp758, Cog8,
1700020L24Rik, Ppp1r14a, Rchy1, Pierce1, Tesc, Zfp984, Higd1b, Hyal3, Gm13889, Naa20, Hagh, Acvrl1, Cd59b, Cetn2, Cabyr, Tbx2, Lad1, Rit1, Astn2, Tcte2, Ndufb10, Smad6, Ckb, Ccdc12, Tagap1,
Atp6v1g1, Hacd1, Atp6v0c, Pp2d1, Serpine2, Snrnp27, Gimap6, Gm13864, 4930507D05Rik, H3c15, Myl4, Csad, Mfap1b, Sft2d1, Hmga1, Map1lc3a, Tspan3, Mpst, Zfp942, Oaz2, Haao, Ndufa6, Gemin7, 1500009L16Rik, Tmem182,
Nenf, Enho, Tmem65, Wnt5b, Zfp991, D8Ertd738e, Eva1b, BC023829, Cox8a, Uqcrq, Zar1, Ube2ql1, GM9747, Fxyd1, Aig1, 9130008F23Rik, Ndufa13, Mospd1, Gm4971, Mmp25, Tusc1, Fgf12, Ndufa2, Zcrb1, Zfp213,
Gng11, Ip6k3, Ggt7, Pgap4, Cox6c, Lmo2, Spdya, Gm14914, Rcan2, Pink1, Crybb3, Gm1818, Serf2, Ptger4, 1110065P20Rik, Ormdl3, Gm29216, Dap, Nherf2, Pcsk6, Cnep1r1, Ebpl, Cdc42ep5, Tcim, Tmem256,
Col6a3, Gm5900, Pdzd9, Zfp52, Emcn, Zfp943, Vwc2, H2-Ab1, Edn1, Atp1b2, Znf41-ps, Lmo1, Mrps14, Atp5f1e, Psg23, Cd34, Snf8, Pla2g7, Tsc2, 4930526A20Rik, Gm6293, Rnf167, H2ac19, Pcdh1, Fam241a
